Organism: Homo sapiens
Source: Harmonizome dataset Tahoe Therapeutics Tahoe 100M Perturbation Atlas
Set type: drug perturbation
Association: gene-drug perturbation associations by differential expression of gene following drug perturbation
Measurement: gene expression by RNA-seq

Increased expression (100):
AKAP12 NPM1 HSP90AB1 CDH13 SLC5A3 HSPA5 ROBO2 NAV2 HSP90B1 PGK1 CANX KRT18 ERRFI1 ENO1 ASPH FRMD5 PPFIBP1 YWHAE ANO1 PTMA LDHA KDM3A LARS1 RPS3 SDK1
NR6A1 AFDN OGA DDX5 TFRC HNRNPH1 BNIP3L GBE1 KIZ ANKRD10 PTPRN2 HNRNPDL AHNAK CDK6 SERINC1 PRRC2C FMNL2 TMF1 SUN1 MRPS6 ZFAND3 CSDE1 FUT8 AGAP1 TES
ARGLU1 RSL1D1 HNRNPU PALS2 LUC7L3 ZEB1 INSIG2 TRIM56 BACE2 ALG13 ARHGAP32 ANKRD36 LRMDA OSBPL8 TMSB4X PDIA4 EPCAM HNRNPR EPRS1 SPAG9 TMEM163 HSPA8 UACA MXI1 KCNIP4
MIMS1 CHD4 MIB1 CALR CDHR3 BRWD3 GRB10 NONO PRELID2 GNPDA1 STX16 RANBP2 SF3B2 RPS27A MYOF LCORL CALM2 PSD3 PRKAR1A HNRNPA3 HELZ ERO1A NCOR1 NAB1 IL1RAPL1

Decreased expression (100):
- GAPDH (glyceraldehyde-3-phosphate dehydrogenase)
- NKD1 (NKD inhibitor of Wnt signaling pathway 1)
- POLR2A (RNA polymerase II subunit A)
- TNS3 (tensin 3)
- EGR1 (early growth response 1)
- ACTN4 (actinin alpha 4)
- ITPR2 (inositol 1,4,5-trisphosphate receptor type 2)
- EZR (ezrin)
- PABPC1 (poly(A) binding protein cytoplasmic 1)
- RUNX1 (RUNX family transcription factor 1)
- PHLDA1 (pleckstrin homology like domain family A member 1)
- ACTG1 (actin gamma 1)
- HSP90AA1 (heat shock protein 90 alpha family class A member 1)
- HDAC4 (histone deacetylase 4)
- PTPN14 (protein tyrosine phosphatase non-receptor type 14)
- HMGA1 (high mobility group AT-hook 1)
- EFNB2 (ephrin B2)
- AOPEP (aminopeptidase O (putative))
- BCL2L1 (BCL2 like 1)
- PKM (pyruvate kinase M1/2)
- SLC2A1 (solute carrier family 2 member 1)
- ANXA2 (annexin A2)
- RPS6 (ribosomal protein S6)
- RPL35A (ribosomal protein L35a)
- SNTB1 (syntrophin beta 1)
- MAN1A1 (mannosidase alpha class 1A member 1)
- NCEH1 (neutral cholesterol ester hydrolase 1)
- ATXN1 (ataxin 1)
- PCBP2 (poly(rC) binding protein 2)
- ROBO1 (roundabout guidance receptor 1)
- PROX1 (prospero homeobox 1)
- SPRED2 (sprouty related EVH1 domain containing 2)
- EEF2 (eukaryotic translation elongation factor 2)
- MGAT5 (alpha-1,6-mannosylglycoprotein 6-beta-N-acetylglucosaminyltransferase)
- LMO7 (LIM domain 7)
- LOC102724023 (glutamine amidotransferase class 1 domain containing 3B)
- ABHD2 (abhydrolase domain containing 2, acylglycerol lipase)
- POTEF (POTE ankyrin domain family member F)
- SVIL (supervillin)
- WNK1 (WNK lysine deficient protein kinase 1)
- RNF43 (ring finger protein 43)
- MED13 (mediator complex subunit 13)
- RPLP1 (ribosomal protein lateral stalk subunit P1)
- BMP5 (bone morphogenetic protein 5)
- NSMF (NMDA receptor synaptonuclear signaling and neuronal migration factor)
- MYCBP2 (MYC binding protein 2)
- RASSF6 (Ras association domain family member 6)
- ZNRF3 (zinc and ring finger 3)
- PFN1 (profilin 1)
- VCL (vinculin)
- EEF1G (eukaryotic translation elongation factor 1 gamma)
- LOC112694756 (uncharaterized LOC112694756)
- OXR1 (oxidation resistance 1)
- TNS4 (tensin 4)
- ARIH1 (ariadne RBR E3 ubiquitin protein ligase 1)
- JMJD1C (jumonji domain containing 1C)
- CD46 (CD46 molecule)
- BRD2 (bromodomain containing 2)
- CEMIP2 (cell migration inducing hyaluronidase 2)
- P4HB (prolyl 4-hydroxylase subunit beta)
- AKAP9 (A-kinase anchoring protein 9)
- SMC4 (structural maintenance of chromosomes 4)
- RAB7A (RAB7A, member RAS oncogene family)
- FTH1 (ferritin heavy chain 1)
- TGFBR2 (transforming growth factor beta receptor 2)
- IGBP1 (immunoglobulin binding protein 1)
- RPL28 (ribosomal protein L28)
- ETNK1 (ethanolamine kinase 1)
- DSCAM (DS cell adhesion molecule)
- YBX1 (Y-box binding protein 1)
- FOXP1 (forkhead box P1)
- HNRNPC (heterogeneous nuclear ribonucleoprotein C)
- ATP5F1B (ATP synthase F1 subunit beta)
- CTNNB1 (catenin beta 1)
- RTN4 (reticulon 4)
- CTNND1 (catenin delta 1)
- DCAF7 (DDB1 and CUL4 associated factor 7)
- ARID4B (AT-rich interaction domain 4B)
- FLNA (filamin A)
- SF3B3 (splicing factor 3b subunit 3)
- TRA2B (transformer 2 beta homolog)
- ETV5 (ETS variant transcription factor 5)
- HUWE1 (HECT, UBA and WWE domain containing E3 ubiquitin protein ligase 1)
- IRS2 (insulin receptor substrate 2)
- CLTC (clathrin heavy chain)
- CENPF (centromere protein F)
- SERPINE1 (serpin family E member 1)
- RFWD3 (ring finger and WD repeat domain 3)
- ECT2 (epithelial cell transforming 2)
- FOSL1 (FOS like 1, AP-1 transcription factor subunit)
- RPS8 (ribosomal protein S8)
- EIF4G2 (eukaryotic translation initiation factor 4 gamma 2)
- WASF2 (WASP family member 2)
- LRP6 (LDL receptor related protein 6)
- EPHA2 (EPH receptor A2)
- RAB22A (RAB22A, member RAS oncogene family)
- TIMP2 (TIMP metallopeptidase inhibitor 2)
- LRP5 (LDL receptor related protein 5)
- TNRC18 (trinucleotide repeat containing 18)
- CMIP (c-Maf inducing protein)

Gene list: Bosentan (hydrate)_SW480
Bosentan (hydrate) perturbation in SW480 cell line (Tahoe Therapeutics)
